# capsaicin

Organism: Homo sapiens
Source: DSigDB
Evidence: expression signature from Connectivity Map microarrays

Down in PC3 cells (5):
- ANP32A (acidic nuclear phosphoprotein 32 family member A)
- APP (amyloid beta precursor protein)
- CCN1 (cellular communication network factor 1)
- SUPT4H1 (SPT4 homolog, DSIF elongation factor subunit)
- TAF15 (TATA-box binding protein associated factor 15)
